Thymopentin_SNU-1
Homo sapiens, Harmonizome dataset Tahoe Therapeutics Tahoe 100M Perturbation Atlas

Thymopentin perturbation in SNU-1 cell line (Tahoe Therapeutics)

Set type: drug perturbation
Association: gene-drug perturbation associations by differential expression of gene following drug perturbation
Measurement: gene expression by RNA-seq

Increased expression (100):
- ERO1A (endoplasmic reticulum oxidoreductase 1 alpha)
- TMSB4X (thymosin beta 4 X-linked)
- SCD (stearoyl-CoA desaturase)
- MINDY2 (MINDY lysine 48 deubiquitinase 2)
- ITGB1 (integrin subunit beta 1)
- ADAM10 (ADAM metallopeptidase domain 10)
- HSP90B1 (heat shock protein 90 beta family member 1)
- GOLGA4 (golgin A4)
- ZNF292 (zinc finger protein 292)
- HSPA5 (heat shock protein family A (Hsp70) member 5)
- NAMPT (nicotinamide phosphoribosyltransferase)
- TXNIP (thioredoxin interacting protein)
- EML4 (EMAP like 4)
- EZR (ezrin)
- EEF1A1 (eukaryotic translation elongation factor 1 alpha 1)
- KDM3A (lysine demethylase 3A)
- PGK1 (phosphoglycerate kinase 1)
- SQSTM1 (sequestosome 1)
- CAMTA1 (calmodulin binding transcription activator 1)
- BNIP3 (BCL2 interacting protein 3)
- QKI (QKI, KH domain containing RNA binding)
- HSPD1 (heat shock protein family D (Hsp60) member 1)
- KMT2E (lysine methyltransferase 2E (inactive))
- TXNRD1 (thioredoxin reductase 1)
- SMNDC1 (survival motor neuron domain containing 1)
- ZEB1 (zinc finger E-box binding homeobox 1)
- CDC73 (cell division cycle 73)
- NCKAP1 (NCK associated protein 1)
- NBAS (NBAS subunit of NRZ tethering complex)
- PUM2 (pumilio RNA binding family member 2)
- CRIM1 (cysteine rich transmembrane BMP regulator 1)
- NFAT5 (nuclear factor of activated T cells 5)
- ECT2 (epithelial cell transforming 2)
- PICALM (phosphatidylinositol binding clathrin assembly protein)
- USP3 (ubiquitin specific peptidase 3)
- PYGB (glycogen phosphorylase B)
- AHNAK (AHNAK nucleoprotein)
- RNF145 (ring finger protein 145)
- UBR5 (ubiquitin protein ligase E3 component n-recognin 5)
- AUH (AU RNA binding methylglutaconyl-CoA hydratase)
- DENND4A (DENN domain containing 4A)
- ZCCHC7 (zinc finger CCHC-type containing 7)
- TMEM65 (transmembrane protein 65)
- BRWD1 (bromodomain and WD repeat domain containing 1)
- RBM25 (RNA binding motif protein 25)
- ZMYM2 (zinc finger MYM-type containing 2)
- NPM1 (nucleophosmin 1)
- BTAF1 (B-TFIID TATA-box binding protein associated factor 1)
- RTN4 (reticulon 4)
- PTBP2 (polypyrimidine tract binding protein 2)
- ADAM9 (ADAM metallopeptidase domain 9)
- PIK3C2A (phosphatidylinositol-4-phosphate 3-kinase catalytic subunit type 2 alpha)
- SPATS2L (spermatogenesis associated serine rich 2 like)
- CLTC (clathrin heavy chain)
- SCAF11 (SR-related CTD associated factor 11)
- RBPJ (recombination signal binding protein for immunoglobulin kappa J region)
- SRPK2 (SRSF protein kinase 2)
- YEATS2 (YEATS domain containing 2)
- TNRC6B (trinucleotide repeat containing adaptor 6B)
- DYRK1A (dual specificity tyrosine phosphorylation regulated kinase 1A)
- LPP (LIM domain containing preferred translocation partner in lipoma)
- PPP2R2A (protein phosphatase 2 regulatory subunit Balpha)
- CNOT6L (CCR4-NOT transcription complex subunit 6 like)
- PAN3 (poly(A) specific ribonuclease subunit PAN3)
- HELZ (helicase with zinc finger)
- FNDC3B (fibronectin type III domain containing 3B)
- TMF1 (TATA element modulatory factor 1)
- EPRS1 (glutamyl-prolyl-tRNA synthetase 1)
- MAP3K2 (mitogen-activated protein kinase kinase kinase 2)
- RAB1A (RAB1A, member RAS oncogene family)
- COPB1 (coat protein complex I subunit beta 1)
- TMEM39A (transmembrane protein 39A)
- MTHFD2 (methylenetetrahydrofolate dehydrogenase (NADP+ dependent) 2, methenyltetrahydrofolate cyclohydrolase)
- CD55 (CD55 molecule (Cromer blood group))
- TFG (trafficking from ER to golgi regulator)
- NUP58 (nucleoporin 58)
- XPO1 (exportin 1)
- MATR3 (matrin 3)
- TTC3 (tetratricopeptide repeat domain 3)
- WRN (WRN RecQ like helicase)
- MON2 (MON2 regulator of endosome-to-Golgi trafficking)
- DSTN (destrin, actin depolymerizing factor)
- CERT1 (ceramide transporter 1)
- DLG1 (discs large MAGUK scaffold protein 1)
- PRPF38B (pre-mRNA processing factor 38B)
- IBTK (inhibitor of Bruton tyrosine kinase)
- PTGES3 (prostaglandin E synthase 3)
- CD47 (CD47 molecule)
- MEF2A (myocyte enhancer factor 2A)
- TOP2B (DNA topoisomerase II beta)
- CDC27 (cell division cycle 27)
- HNRNPK (heterogeneous nuclear ribonucleoprotein K)
- TAX1BP1 (Tax1 binding protein 1)
- RAB6A (RAB6A, member RAS oncogene family)
- COPB2 (coat protein complex I subunit beta 2)
- FLNB (filamin B)
- KDM6A (lysine demethylase 6A)
- TNKS (tankyrase)
- ROCK1 (Rho associated coiled-coil containing protein kinase 1)
- CHD1 (chromodomain helicase DNA binding protein 1)

Decreased expression (100):
PDE4B, FOXP1, B3GALT1, RBMS3, RPS3, GAPDH, GLI3, RPL26, RPL31, RPL36, RPL35A, POTEF, TMSB10, BMP10, ALDH1A2, RPS6, RPLP1, EGFR, RPL23, CRPPA, RPLP2, RPS8, PDE7B, MYO5C, RPL9,
RPL37A, SDK1, RPS12, TPI1, PFN1, IMMP2L, RPL18, NFE2L2, RFC3, RPL32, MT2A, PRG2, RPS19, FER1L6, CUX1, RPS29, MACROD2, AEBP2, ENO2, PRUNE2, SPRY4, RPL19, ANKRD17, FTL, RPL28,
ENTPD6, NBEA, SRSF6, RPS11, SLC1A3, PARD3B, PPM1L, NEBL, ZSWIM6, RPS23, NPAS2, PKM, SERF2, GALNT5, ANXA1, EMP3, CALM1, PDE4D, CAMKMT, SHC1, GALNT10, RPS27, CPED1, DIAPH3, BPTF,
RPS25, CFAP44, PKP4, SMC4, SLC7A1, INTS6, RPS5, RPS13, RPL7A, LOC102724023, RPL27, RPS20, PTPRG, EIF4G3, ARHGAP25, GSE1, ZNF438, RPL37, SATB2, STAU2, TPT1, GNB1, PRSS23, ONECUT2, TIAM2
